Set: GABRR2
Species: Homo sapiens
Database: Harmonizome dataset LINCS L1000 CMAP CRISPR Knockout Consensus Signatures
Description: gamma-aminobutyric acid (GABA) A receptor, rho 2. GABA is the major inhibitory neurotransmitter in the mammalian brain where it acts at GABA receptors, which are ligand-gated chloride channels. The protein encoded by this gene is a member of the rho subunit family and is a component of the GABA receptor complex. [provided by RefSeq, Jul 2008] (NCBI Entrez Gene Database, 2570)
Link: https://ncbi.nlm.nih.gov/gene/2570
Set type: gene perturbation
Association: gene-gene associations by differential expression of gene A following perturbation of gene B
Measurement: gene expression by L1000 assay

Increased expression (250):
MAP7, KRT5, LTF, CSTA, TNFAIP3, AMDHD2, CHP1, IFIT1, S100A8, S100P, CXCL8, NFKBIE, NNMT, DUSP2, KRT14, TXNDC9, PPP1R15A, IFI27, RRAGD, BBOX1, DDIT3, S100A9, ADM, ISG15, LOX,
CCDC85B, SCGB2A1, AKAP9, SAT1, H1-2, HSPA1A, MMP9, THBS2, SLC38A1, TACSTD2, STK10, YPEL5, KRT23, IFITM3, BPHL, HLA-B, DEFB1, SNHG32, KRT17, ATF3, MX1, S100A7, KLHL24, CALML5, TMEM45A,
KLF2, DUSP1, SPRR3, KRT6A, MAP1LC3B, YBX3, DSP, S100A2, TAP1, MSLN, PERP, VCAM1, MICA, H2AC8, AQP3, DNAJB9, TCEAL9, RGCC, HMGA1, POLR2D, CD52, TRIM29, CALML3, FKBP11, SLPI,
TBC1D8, TSPO, NEU1, EMX2, RGS4, HSPB1, GRK2, PRSS21, ZIC1, FOXC1, PCNA, SLC1A1, CRIP1, GNAS, ISG20, SUGCT, CFB, NVL, SERPINI1, RCAN1, MLF1, ANO10, SCGB2A2, MUC5AC, H2AC6,
BAMBI, STEAP1, KLF6, HLA-F, IFIH1, TIMM22, IFI6, IRF7, ZNF331, KRT16, ASB13, PLAAT3, KLF4, RPL10, PITX3, GREM1, HERC6, IDI1, BTG1, PRG2, BIK, GPX1, SIX2, CA2, KRAS,
THBS1, DGKZ, TUBA1A, MEIS1, SGK1, RGS1, IL1RN, KRT6B, MAP4K4, SLC44A4, TOB1, OXA1L, KDELR3, PSMB9, GSN, PLK2, BLNK, OSBPL1A, PSMB8, CLDN10, TCL1A, RAB17, ASAP2, GOLGA8A, KLF9,
WIPI1, RXYLT1, PSCA, ATP6V1F, RND1, RNH1, CTSA, HLA-C, COG7, PHF11, AHNAK2, FADS3, CD36, DNAJB1, ZCCHC2, MFAP3L, SH3BGR, H2AC14, CD83, BUD31, OSER1, SOSTDC1, GALNT3, BCL2A1, SIK1,
H2AC13, RIGI, MCM2, PDP1, AKIRIN1, TSPAN1, FTH1, BIRC2, CRIP2, GPR137B, ZNF91, PLK3, TRPS1, ZNF451, G0S2, IFI44L, IDH2, PPP1R1A, PRR7, NR1D2, H2BC5, MEF2A, PCK1, CHAC1, DNAJC15,
CEL, PITX1, PLEKHF2, ETFB, RGS2, CLCA2, CYBA, ADAM8, CD79B, MGMT, COX7A2L, CUTA, BID, INTS6, FCMR, PER1, MBL2, HTATIP2, CD79A, CST6, ECM1, RHCG, GPNMB, PHYH, BRD2,
VAV3, PRKACB, UBE2L6, DEFA4, TUBB2A, MAFB, CD69, LILRA4, PILRB, FCN1, SPAG4, MOSPD1, PEX16, EVI2A, MPHOSPH8, SLC38A2, BBX, NPTXR, STX7, HLA-A, ERMP1, SH3YL1, ACVR2A, PHACTR1, OCRL

Decreased expression (249):
CASP10, AGR2, MAGEA3, ZNF589, IGFBP5, LGALS13, LGALS3BP, GLS, ALDH1A2, HOXB6, COL14A1, NKX2-1, NLGN4X, LGR5, CAV1, ADI1, AMIGO2, SNAP25, RGS5, TSPAN7, NDNF, TMEM176B, TSPAN8, PLS1, MGP,
PCP4, NID1, FBP1, FEZ1, ASCL1, ATP10B, SV2C, XIC, DPYD, ANKRD10, BEX1, FCGBP, CSGALNACT1, NOVA1, RBM47, CALCA, SOCS1, ABCC3, OLFM4, CD38, HPGD, MYH11, CISH, MALL, CADM1,
TFF3, STON1, CD93, PLA2G2A, SUB1, CTSZ, VWF, CLIC5, C7, TIMM9, GALNT10, BCAT2, CCR2, DUOX2, PDGFD, KANK2, CANT1, ADGRG2, GRK5, IL13RA2, GIMAP6, MAGEA12, CEACAM5, CDH17, IL27RA,
C1QA, MFHAS1, ADGRL2, TNS3, CEACAM7, FABP1, ALOX15B, DMD, NECTIN3, GPA33, CPM, ARG2, GCNT3, GPR171, TMEM35A, PON3, IGFBP2, TNS1, TFPI, ARID1A, LMO3, CDC42EP3, MGLL, ADORA2B, SFRP1,
MAOA, C1QB, FRZB, COL4A6, SERINC5, PNMA2, CEACAM6, CALCB, NRCAM, CPOX, NFATC3, MTUS1, TFPI2, GPRC5A, ZBED2, KCTD14, RNF19B, SLC39A6, CCNB1, LGALS4, YWHAE, DEFA5, HEPH, DCHS1, CCDC86,
SSX1, MSX1, TGM2, CCP110, PCSK5, TMEM100, MMP12, ADGRL3, DYNLL1, DPYSL3, MERTK, SEC14L1, PBX1, IQGAP2, PEG10, KIF18B, DKK1, DEFA6, HHEX, ACTG2, EXOC7, LMNB1, DHRS2, FXYD5, XPO7,
SPTBN1, ABCG2, B4GALT6, GCLM, CHST2, TBX2, PBX3, EIF4G1, KLK11, SNX10, FZD5, PRDX2, PTGIS, CYP2B6, ZNF217, P2RY14, NEFH, CLCA1, PLAGL2, RPS6KA3, TMSB15A, MMP2, MET, SYT1, PSMD11,
GPX2, S100A6, MFAP4, AOC1, ID2, CARM1, IL2RA, PCTP, PIP5K1B, ABAT, GALC, ACKR1, GAREM1, HOXB7, TLCD3A, VSIG4, IPO5, NES, ASPM, AHCYL1, RNASE1, NLRP2, PARM1, HSPB8, TPBG,
OGN, RPS6KA5, CFI, TENT4A, MCCC2, DENND4A, PLS3, SALL2, RGS17, APOLD1, LPCAT1, TRAT1, STS, MEX3D, CD86, ENTREP1, EDNRB, DEPDC1, OGT, CEACAM1, TMEM176A, KPNB1, EPHB2, SNX7, RAB33A,
ICMT, CNN3, GREB1, FABP7, SERPINB9, SOD3, CYP1B1, DCPH1, CLDN5, BCHE, NFE2L3, COLEC12, ADGRE1, APLNR, CD96, IGF1, CALB1, FMOD, CD55, LEF1, TAF4B, HOMER1, CEP15, ADGRF5
